# Dexfenfluramine-29 mg/kg in Water-Rat-Kidney-3d

Organism: Rattus norvegicus
Source: Enrichr library DrugMatrix
Set type: genes differentially expressed in rat or human cells and tissues after a compound
Resource: https://ntp.niehs.nih.gov/drugmatrix/

Up-regulated or higher (365):
Tln1, Slc38a2, Vdac2, Man1c1, Dpp4, Mdh1, Larp4b, Parp2, Mif, Psme1, Akr1b1, Ubl3, Cnpy3, Calm3, RGD1564906, Sptbn1, Jkamp, Gnb1, Cdc50b, Elovl1, Nnt, Selenop, Rnf19a, Hk1, Akr7a3,
Rps10, Slc22a1, Dock8, RGD1561181, Rnps1, Rheb, Tspan3, Psmd11, Col4a1, Lamtor1, Apbb2, Mtmr6, Sumo3, Esd, Lad1, Osbpl9, Cxcl12, Snx3, Dusp7, Cyp4f6, Eif5, Atp6v1a, Ppp1r1a, Wdr13, Xylb,
Mdh2, Ldha, Atp6ap2, Hadh, Pcbp1, Thada, Ndufa3, Ankmy2, Manba, Bcap31, Tpt1, Sap30bp, Ermp1, Unc5a, Cdv3l1, Ugdh, Pole4, Nupr1, Cpt1a, Plet1, Nap1l4, Pabir1, Aldh6a1, Kcna2, Ptpn11,
Osgin1, Dhtkd1, Dcph1, Sltm, Rab29, Vps51, Ezr, Ppp2cb, Igfbp3, Cxxc5, LOC690109, Cyb561, Rpia, Bkgd, Clp1, Cyp2e1, Nfe2l2, Uso1, Ppfibp1, Cryab, Sec31a, Ak3, Hnrnpk, Rtl8a, Arl2bp,
Tsc22d4, UGT1A6, C13h1orf115, Ivns1abp, Il33, Gpha2, Glb1, Rps3a, Tomm22, Kgd4, HIAT1, Ppp2r1b, Itm2c, Adhfe1, LOC302085, Slc25a3, Minpp1, Ppp2ca, Gclc, Ypel3, Hnrnpm, Adora3, Ahcy, Ppp1cb, Nlgn2,
Tff3, Tns1, Psmd2, Hipk1, Ccni, Inhbe, Acss2, L1cam, Fbxl5, Nedd4, Lmbrd1, Slco1a8, Kiaa1191, Hp1bp3, Clcnka, Popdc2, Tmem134, Serping1, Mavs, Akap17a, Rmnd5a, Ephx1, Eps8l2, Atp1b3, Ppp1r1b,
Wfdc2, Pls3, Prdx1, Hsf1, Rps11, Rere, Dync1i2, Ciapin1, Snw1, Anxa5, Gstt3, Cox18, Acad8, Samd4b, Lrpap1, Copa, Mllt6, Tspan12, Retsat, Pck1, Uhrf2, Wdr83os, Tmem167b, Cdk19, C17h6orf62-ps1,
Adss2, Plekhb2, Anapc5, Dsp, Cd74, Atp5mc3, Ube2z, Rack1, Serp1, Septin4, Rhog, Cd63, Degs1, Supt16h, Mpc1, Cdo1, Rbpms2, Cotl1, Gstt1, Mrps30, Myh9, Tmed9, Nisch, Plbd2, HIST1H4B,
Gclm, Macir, Aadat, Gatm, Glul, Agpat1, Nus1, Marchf6, Hmgn1, Rbbp7, Ddx27, Emc3, Slc22a2, Dusp3, Abhd14b, Hdac6, Cisd1, Usp14, Tsc22d1, Pccb, Hsbp1, Immt, Btbd1, Mal2, Sub1,
Vdac3, Tep1, Pbld1, Slc4a11, Taldo1, Atp5mc2, Etnk1, Me1, Tcp1, Acox1, Tnfrsf12a, Atp1b1, Pttg1ip, Hypk, Pecr, Pnpla2, Mmp2, Slc19a1, Plpp2, Pgap6, Eci3, Hspb6, Fmo1, Pgam1, Slc7a12,
Ptcd3, Bex3, Sf3b2, Cth, Tacstd2, Pcca, Slc44a4, Nme2, Eif4g2, Rap1gap, Btbd2, Skap2, Ctsf, Odc1, Rrp7a, Chst10, Ndufs7, Wbp2, Ethe1, Psenen, Slc12a2, Vegfa, Uqcrc2, Rbpms, Spcs3,
Cnn3, C1qbp, Cdh1, Pkp4, Prr14l, Abhd17c, Ndufaf8, Gal, Gstp1, Xxylt1, Mrfap1, Ctbp1, Msh2, Dusp2, Gosr1, Fblim1, Cryz, Cndp1, Ankrd13c, Agrn, H1f0, Chrna1, Ndfip1, Cpt1b, Ctdsp1,
Ltbp4, Stradb, Kank1, LOC120102456, Ptprj, Anp32e, Perp, Prpf6, Fat1, Cmpk1, Ccdc47, Cltc, Slc3a1, Aldh3a2, Kiaa0930, Smagp, Zfand6, Ldhb, Mrpl32, Hif1a, Tsen34, Mat2b, S100b, Bri3, Mgat3,
Pan3, Hbs1l, Sft2d2, Ndufb11, Hao2, Ehhadh, Rraga, Tmem50a, Coa5, Nudt4, Nherf1, Cyp2c11, Maf1, Umod, Lamp1, Arid2, Pnp, Nipsnap1, Sypl1, Gsta2, Sostdc1, Tceal9, Tacr1, Pycr2, Camta2,
Wdr1, Mgp, Folr1, Papss2, Furin, Rab5if, Grn, Stard7, LOC103690178, Pyroxd2, Ndst1, Psat1, Lypla2, Gars1, Fhl1

Down-regulated or lower (235):
Abcb6 Acadl Acads Acadvl Acat1 Acsm2 Add3 Agxt2 Akr1a1 Alas2 Alcam Anapc11 Ankrd37 Anp32a Anpep Anxa1 Ap2m1 Apcs Apoc1 Apoe Arl6ip5 Atp2b1 Atp5f1a Atp5mc1 Atp5mf
Atp5po Babam2 Bag3 Bckdhb Bola3 Bsg Btg2 Bud31 Calml4 Camk2n1 Cavin2 Ccdc17 Ccn2 Ces1c Cfl1 Chchd3 Cltrn Commd6 Cope Cops4 Cops6 Cox7b Cr1l Csad Cstb
Ctsh Ctsl Cul3 Cwc27 Cycs Dapk1 Dars1 Dcn Dcxr Ddx24 Defb1 Depp1 Dgkg Dnajc15 Dstn Dus1l Eif3a Enpep Epcam Ephx2 Eps8 Espn Etfb Fbp1 Flna
Fos Fth1 Fxyd2 G6pc1 Galnt11 Gpx3 Gstm1 Gsta3 Gtf2b Gucy1b2 Haao Hddc2 Hdip1 Hoga1 Hp Hsd17b10 Hspa5 Hspe1 Ibsp Igfbp5 Irf2bpl Kdm5b Khk Kifc1 Klc2 Klf6
Klf9 Kmt2b Kmt5a Lactb2 Lamp2 Ldhal1 LOC100125365 Lrp2 Lyz2 Mob4 Mpp1 Mrpl18 Mrpl27 Mrpl28 Mrpl45 Mtarc2 Mxd4 Nat8f3 Naxd Ncbp1 Ndufa10l1 Ndufa5 Ndufb10 Ndufb7 Ndufb8
Ndufs2 Ndufs6 Ndufv2 Nedd8 Nf1 Nfib Nr2f6 Pacc1 Papola Papolb Papss1 Park7 Pdcd2 Pdia3 Pgk1 Pitpnb Pklr Plac8 Pmpca Prc1 Prodh2 Prph Prxl2b Psma4 Psma5
Psmb3 Psmb4 Psmc2 Psmd13 Psme4 Psph Pth2r PTHR1 Pts Rab17 Ran Rarres2 Rbis Rbp1 Ren RGD1565157 Rmi1 Rnaset2 Rnls Rpl10 Rpl10a Rpl12 Rpl23 Rpl32 Rpl35a
Rpl39 Rpl6 Rps15 Rps17 Rps19 Rps20 Rps6 Rpsa S100a16 Sae1 Samm50 Sars1 Sccpdh Scnm1 Selenof Selenoh Selenow Sephs1 Sephs2 Slc22a12 Slc29a3 Slc4a4 Smad5 Snx6 Sod2
Son Sparc Stmn1 Sult1c2a Tagln Tagln2 Tbca Tgm2 Thnsl2 Timm8a1 Tmed7 Tmem256 Tmem50b Tmlhe Tnpo3 Tpm2 Trappc5 Trir Tuba1b Txn1 Txnip Tyrobp Uap1l1 Uqcc2 Uqcrh
Urod Use1 Vim Vps25 Washc3 Wbp1l Wdfy1 Ybx1 Zfp36l1
